Set: LJP006 MDAMB231 24H-WZ-4-145-1.11
Species: Homo sapiens
Database: Enrichr library LINCS L1000 Chem Pert
Set type: genes differentially expressed after treatment with a drug or compound
Resource: https://clue.io/

Up-regulated or higher (37):
CEACAM6, CEMIP, CST1, CYP51A1, DHCR24, ECM1, FDFT1, FDPS, FGFR4, FILIP1L, FN1, HMGCS1, HPGD, HSD17B7, HSPA8, HSPB8, IDI1, IFI27, IGHM, IL6ST, IQGAP1, LDLR, MEF2C, MSMO1, NEU1,
NFATC3, NFKB2, PROM1, RAMP1, RBPMS, SFTPC, SLC38A2, SQSTM1, TFPI, TIMP3, VAV3, WNT5A

Down-regulated or lower (17):
CA1, PRAME, MYBL1, PTGDS, DCK, KIF20A, KRT7, HBD, PCCB, SELENBP1, GBP1, DDIT4, ENOSF1, UCHL1, BZW2, CDKN2C, CHI3L1
